Gene list: LJP009 A549 24H-MLN-8054-3.33
Species: Homo sapiens
Database: Enrichr library LINCS L1000 Chem Pert
Set type: genes differentially expressed after treatment with a drug or compound
Resource: https://clue.io/

Up-regulated or higher (11):
FAS, TUSC3, CDKN1A, TIPARP, GADD45A, MAFF, KRT14, CCL5, SESN1, DDB2, FDXR

Down-regulated or lower (6):
- GAL (galanin and GMAP prepropeptide)
- GATM (glycine amidinotransferase)
- FBLN5 (fibulin 5)
- HSPA2 (heat shock protein family A (Hsp70) member 2)
- CYBA (cytochrome b-245 alpha chain)
- CDC25A (cell division cycle 25A)
